Gene list: EMC8
Species: Homo sapiens
Database: Harmonizome dataset CM4AI KOLF21J CRISPRi Gene Perturbation Atlas
Description: ER membrane protein complex subunit 8.  (NCBI Entrez Gene Database, 10328)
Set type: gene perturbation
Association: gene-gene perturbation associations by differential expression of gene A following perturbation of gene B
Measurement: gene expression by RNA-seq

Increased expression (245):
NXPE1, IGFL2, GNLY, TMEM176A, TNFRSF6B, OR1A1, ZNF662, UNC13C, PNMA5, TM4SF20, CCDC68, MYBPHL, CD93, VIT, DEFB1, PCDHA5, PLCXD3, FRMD7, HBA2, SLC22A14, LURAP1L, JOSD2, ZACN, ASB12, RSPO3,
CLEC14A, MPP4, TNFSF4, MIXL1, MEIG1, FCGR3A, GALP, R3HDML, CD34, MNX1, MYO16, JCHAIN, TLX2, MFAP4, TCAF2, RAPSN, RGL4, HAS1, GMFG, DPPA3, LRRC63, SETSIP, OR6B1, SPMIP9, NECTIN4,
ALDOB, RAG2, GPR35, VN1R2, ADGRG3, SPEM1, DUSP9, KRT86, CEACAM8, STYXL2, TMEM275, NOTCH2NLB, H4C12, ACP4, CCDC197, CFAP107, CFAP97D1, TERB1, DUSP29, RNF227, PMIS2, SLC2A2, TRIM31, C7orf57, EXOC3L1,
GJD2, LSP1, MIP, COXFA4L2, TFEC, TLR7, CDK3, CBLN2, LRRC3C, STARD6, OR1C1, RDH8, MYEOV, TSPAN8, OR52E5, SPATA22, MS4A3, PNPLA1, ARMC12, DDTL, FAM43B, CACNG3, RORC, C2orf66, GOLGA6A,
HMGCS2, CD5L, SLC11A1, FOXE3, MCCD1, BCO1, DSC1, BTNL2, KLHL6, TNN, PHOSPHO1, NGF, GP1BA, NACA2, ENDOU, KCNK9, C18orf63, SLC25A31, EFCAB3, CYP26B1, HTR2A, NKX6-3, FAIM2, KCNA7, TM4SF19,
LMX1A, FKBP1C, EOMES, ZNF835, VMO1, LGALS12, CSDC2, CD27, PRPH, SVOP, HLA-DQA1, AICDA, ZC3H12D, SCNN1D, ACSBG2, OTOP2, DAW1, GOLGA8R, ASAH2, SPNS3, IFNE, ST18, MAEL, CLCNKB, LRRC38,
ADGRF1, APOL1, GCM1, CIB3, BIN2, TMEM86A, TMEM215, NLRP6, ASCL2, NKPD1, NLRP7, ACSM5, GALNT9, LPA, SLITRK2, ASCL1, SYNPO, MYOT, PON3, FDXACB1, EPSTI1, SPSB2, UBN2, H2BC10, RGPD3,
GOLGA6L10, PDZRN4, TMEM190, VSTM2A, SCIMP, SERINC1, TCF24, NOXO1, RAPGEF6, THOC5, PPP4R4, RBPMS, TFDP2, GUK1, FBXO31, KCNK12, KIZ, FLVCR1, ABHD6, CCDC88C, MAP1S, SPOCD1, GPA33, MEX3D, RER1,
CLK1, MYCBP2, YWHAB, PLEKHG6, MYCT1, HCRTR1, POGLUT1, SELPLG, ANGPTL7, EMC1, STX3, PODXL, CHRNB1, TMEM9B, SNRPD3, IGFBPL1, ELFN1, TAF9, CHRFAM7A, GSN, TNK1, TAF13, PPP1R15B, HELQ, GRHL1,
CDK5RAP1, RPLP0, EGLN1, SDF2L1, BUB1B, PDHB, SPRYD7, SLC9B1, RHOBTB3, PRORP, ARHGEF11, MCF2L, SFPQ, NKD1, DSC2, LRRC69, MRTO4, TMSB10, H2AC6, GABRP

Decreased expression (102):
DNAH7, RBPJL, ARHGAP30, ATP10B, MAGIX, PRICKLE4, ARGFX, PIK3R6, SLC16A11, SLC6A3, ZNF703, PLIN1, MANSC4, CLCN1, LRRTM1, BTBD19, WAS, RAMP3, TNFSF9, GRIN2C, CRIP1, IFIT2, DGCR6, HCK, ABCA9,
LMOD2, CLDN14, ERFE, PARVG, ATP5MGL, CACNG2, RAMACL, FAM86B2, SCN7A, GOLGA6C, TEX101, SLC25A48, AGBL1, C3orf62, CNGA4, ANKRD61, IL15RA, IGFL4, TECPR2, FAM193B, GAA, ELF3, RNF213, MAD2L2, BEND3,
MAP10, COX4I1, ANKRA2, SLC7A1, CNBP, CATSPERQ, PPIL3, MFAP1, AGO1, ZNF91, CRHR2, SND1, SYT14, ATOSB, H2BC7, BST1, HDGF, NEIL1, NTMT2, STAT1, WDR25, SLC10A1, ALX1, KLF5, GLRA1,
ZDHHC11B, INMT, FNIP1, FBXO33, HIF1AN, RETREG1, H1-1, GSTM2, SMO, MEPCE, RETSAT, GNL1, WDR35, CSGALNACT2, HMGCS1, RIPPLY3, UEVLD, ZNF33A, ABTB2, RABL2A, MSTO1, MAP3K12, TUBGCP6, ZFAND4, SERPINI1,
FHIP1A, PIP4K2A
